Organism: Homo sapiens
Source: Enrichr library LINCS L1000 Chem Pert Consensus Sigs
Set type: genes differentially expressed after treatment with a drug or compound
Resource: https://maayanlab.cloud/sigcom-lincs/#/Download

Up-regulated or higher (248):
ABCB6, ABCC1, ABCC4, ABCC5, ACADVL, ACTG2, ADA, ADAM9, ADAMTS1, ADCY3, ADD3, ADIRF, AGR2, AHR, AKR7A2, ALDH18A1, ALDH1A3, AMDHD2, ANGPTL2, ANKRD10, APOBEC3B, APOLD1, AREG, ARHGEF12, ARHGEF6,
ASPH, ASPN, ATF3, ATP9A, BAG2, BAG6, BHLHE41, BIK, C1R, C1S, C3, CBX6, CCL2, CCL4, CCN1, CD302, CD81, CD99, CES1, CLEC2B, COL14A1, COL15A1, COL6A1, COL6A2, COL6A3,
COL7A1, COLEC12, COMP, COMT, CORO1B, COX17, CRTAP, CTSK, CTSZ, CXCL10, CXCL9, CYFIP1, CYP1B1, DAAM2, DBI, DDX21, DLC1, DLX2, ECM1, EFEMP1, EGR1, EGR2, EGR3, EHD4, EIF2AK1,
EIF4G3, EMP1, EPS8, F13A1, FAP, FBLN1, FBLN2, FOSB, FOXF1, FOXF2, FUCA1, FZD7, GALNT7, GANAB, GBP2, GEM, GLUL, GNG11, GOLGA8A, GPI, GPNMB, GREM1, HDAC1, HLA-B, HLA-DRA,
HLA-DRB1, HMG20B, HSD17B4, HTATIP2, HUWE1, ID1, IER3, IGFBP5, IGFBP6, IL1B, IL1R1, IRS2, ITGAV, ITGB5, ITPR3, KANK2, KDSR, KRT18, KYNU, LAMA3, LAMB2, LAMB3, LARP1, LDHA, LEF1,
LHFPL6, LPAR2, LPXN, LRBA, LRIG1, LRP1, LRP10, LTBP3, LUM, LYST, MAFB, MAGEA3, MAGEA6, MAN2B2, MBTPS1, MDFIC, MN1, MSX1, MXRA5, MYC, MYH11, MYLK, MYO6, MYOF, NCBP2,
NID1, NOTCH2, NOTCH3, NQO1, NR4A1, NR4A2, OSR2, PABPC4, PARP4, PCSK5, PDGFRA, PDK4, PDZRN3, PFKP, PGGHG, PIEZO1, PIR, PLA1A, PLEKHB1, PLTP, PLXDC1, PMEPA1, PMP22, POLR2L, POSTN,
PRPF8, PRRX1, PRSS21, PSIP1, PTP4A2, R3HDM4, RAB13, RAD23B, RAMP1, RBPMS, REEP5, RELB, RETSAT, RGS16, RPIA, RPS4Y1, RRP12, RUNX3, S100A10, SATB2, SELENBP1, SERPING1, SFRP4, SLC16A6, SLC39A4,
SLC5A6, SLC75A1, SLC7A1, SLC7A11, SLK, SOD2, SORD, SORL1, SRPX, SSRP1, ST3GAL1, ST3GAL5, STC1, STK26, STON1, STXBP2, SVIL, SYNM, TAPBP, TBX3, TCIM, TGFB1, TIMM13, TIMP3, TIPARP,
TMBIM6, TMEM158, TMPRSS3, TPSAB1, TPSB2, TRAF3, TRPM4, TRRAP, TUBB, UBA1, UBL3, UST, VCL, VEGFC, VPS13B, VPS13C, VWF, WDR19, WLS, WNT5A, ZBTB18, ZCCHC14, ZCCHC24

Down-regulated or lower (244):
ABLIM1, ACAA2, ADGRG6, ADGRL2, AK4, ALB, ALDOB, AOC1, APOA1, APOH, ARG1, ARG2, ARMCX1, ASRGL1, AUTS2, AZGP1, BANK1, BBOX1, BCL11A, BEX1, BFAR, BHMT, BPIFA1, BTG1, C7,
CA2, CCDC59, CCR2, CCT2, CD200, CD52, CDC42EP3, CDKN1A, CDO1, CDSN, CEACAM1, CEACAM5, CGRRF1, CHGB, CIAO3, CKS1B, CKS2, CLDN10, CNN3, COL4A3, COLEC11, COPS3, CRABP1, CRBN, CRYM,
CSTA, CXCL14, CXCR4, CYP4A11, DDIT3, DEFB1, DEFB4A, DENND1B, DLK1, DNAJA3, DNAJB9, DNASE1L3, DPYS, DPYSL2, DTL, EAF2, EAPP, ELANE, ELAVL4, ENC1, EXT1, FAIM2, FBXW7, FCER1A, FCN1,
FDPS, FGFR1, FKBP1B, FKBP4, FLRT3, FMO1, FXYD2, GABRP, GBA3, GCH1, GGH, GINS2, GJA1, GMNN, GNAO1, GOT1, GSTA4, GTPBP8, HAL, HERPUD1, HPGD, HS3ST1, HSPA8, HYAL1, IFRD1,
INA, ITIH2, IVNS1ABP, KCNH2, KCNK3, KHDRBS3, KIF1A, KLF10, KLF6, KLK10, KLK11, KLK5, KLK6, KLK7, KPNA2, KRT1, KRT14, KRT2, KRT23, KRT5, KRT6A, LGALSL, LYZ, MCAM, MKKS,
MRPL13, MRPL15, MS4A1, MSMO1, MTUS1, MYCN, NDUFA9, NEBL, NEFH, NEFM, NFASC, NFATC3, NFE2, NNAT, NOL11, NPR3, NPTX2, NSG1, NUSAP1, OGDHL, OPN3, ORC4, OSER1, PAPSS2, PCLO,
PCNA, PCP4, PCSK1N, PDZK1IP1, PEG10, PEG3, PLLP, PNMA8A, PNP, POLE2, PPBP, PPIB, PPP1R16B, PRKAR2B, PRKCQ, PROM1, PRTN3, PRUNE2, PTGDS, PTGER4, PTPRN2, RAB32, RAC2, RAE1, RAN,
RAP1B, RAPGEF5, RBP1, RBP4, RCBTB2, RGS2, RGS4, RHOB, RRM2, RSL24D1, RUFY3, RYBP, S100A12, S100A2, S100A7, S100A8, S100A9, SCAMP5, SCG2, SCG5, SCGB1D2, SCN3B, SELENOP, SEMA4G, SERPINA1,
SERPINA5, SLC38A1, SLC3A1, SLC47A1, SLC6A14, SLPI, SNAP25, SNAP91, SNRPE, SPP1, SRGN, STAC, STAR, STK17A, STMN2, SUPV3L1, TAGLN3, TDO2, TF, THSD7A, TIMM17A, TIMM9, TM4SF4, TMEM45A, TMPO,
TMSB15A, TNFSF10, TRIAP1, TRIB2, TSPYL5, TUBA1A, TUBB2A, TUBB2B, TUBB4A, TXNDC9, TYMS, UGT2A3, UQCRC2, VLDLR, VNN1, VSNL1, WDR47, ZNF423, ZNF586

Gene list: Meisoindigo
